Organism: Homo sapiens
Source: Harmonizome dataset Carcinogenome Chemical Perturbation Carcinogenicity Signatures
Set type: small molecule perturbation
Association: gene-small molecule perturbation associations by differential expression of gene following small molecule perturbation
Measurement: gene expression by L1000 assay

Increased expression (11):
- ADGRE5 (adhesion G protein-coupled receptor E5)
- PPARG (peroxisome proliferator activated receptor gamma)
- SLC5A6 (solute carrier family 5 member 6)
- CCL2 (C-C motif chemokine ligand 2)
- PRR15L (proline rich 15 like)
- GFOD1 (Gfo/Idh/MocA-like oxidoreductase domain containing 1)
- CHAC1 (ChaC glutathione specific gamma-glutamylcyclotransferase 1)
- SSBP2 (single stranded DNA binding protein 2)
- COMP (cartilage oligomeric matrix protein)
- ETS1 (ETS proto-oncogene 1, transcription factor)
- FAM13A (family with sequence similarity 13 member A)

Decreased expression (10):
KRT14, DERA, TLCD3A, MTERF3, G3BP1, ATP6V0B, STXBP1, SORBS3, GDF15, TM9SF2

Set: CRCGN017_MCF10A.WT.HP_24H:L03
o-nitrotoluene 11.2 um perturbation at 24 h in MCF10A.WT.HP (Carcinogenome)
